Organism: Homo sapiens
Source: CM4AI KOLF21J CRISPRi Gene Perturbation Atlas, Harmonizome

Up-regulated genes (239):
ITGAL, NPAT, SS18L1, PCDHB11, ACADL, ZNF548, CMTM2, ANXA8, POF1B, CLIC5, MPO, CEACAM21, PTGER4, GTPBP4, SCG2, EPO, H4C11, SCUBE2, IL22RA1, TRIML1, PLIN1, GGT6, CEBPE, C8orf48, PXT1,
HAO1, ZNF140, B4GALNT1, ADCY4, TEX101, VTN, PCDHGC5, HSPH1, C2CD4B, CLDN2, CFAP47, SLC24A2, IGFBP1, KCNE2, CD1C, VCX3B, ECM1, TMEM128, AQP8, CLEC20A, CDHR5, ZNF662, CHRNG, GABRA4, CIMIP2B,
ERMN, VAX2, CYP2D6, NUPR1, WNT7B, OR2D2, UMODL1, UGT1A8, NDST2, RASSF10, EXOC1L, CHST5, PPP1R27, ORM1, BOLL, ZNF408, FAM221B, MINDY4, BUB1B, TLX1, PDF, PRG4, LOC124903372, SMIM35, CEP19,
H3C3, MRGBP, OLIG1, GCDH, ROM1, TEX36, TMEM72, UTS2B, PITX1, MMACHC, MMP27, ARHGEF26, UBA7, TMPRSS5, TEX26, COL27A1, AKAP3, CDH19, SMIM23, ANKRD12, ZFP1, LRRK2, C1orf105, GJB1, PPDPFL,
TAT, CEACAM8, DAPP1, AKAP12, PSKH2, GPR75, PTGS2, MAB21L4, NSUN4, C8orf74, GOLGA6B, CTAG2, ZBED6, KCNA1, HTR3C, PBX4, VN1R2, TTC24, TMEM17, TRPV6, NXPE1, TMEM100, GPR25, NDRG1, CCDC116,
DIPK1A, MESP1, CYP1A1, PADI2, MYO1G, MICALL1, GGT5, NRGN, KLLN, CCDC9B, LAMTOR4, NR2C2, EVPL, C9orf50, GHRH, PRLHR, TSLP, TM4SF20, GNAT1, SPTBN2, TLE6, DRICH1, MYLK4, ANGPTL7, ADRB3,
SPATA2, NXNL1, H3C6, CLEC4G, MCCC2, DLK2, ADRA1B, GRIN1, TMEM156, ABCA4, IHH, CTDSP1, OR52N1, TRIM50, SGPP2, EGR2, RGS21, DPM1, SMIM28, UTS2, BAAT, UBQLNL, SRGN, XCR1, NXPH3,
ADK, FRMD6, NPR3, GLB1L2, BEND2, TSTD2, CYP26B1, OR5P3, WFDC11, PRDM13, GNB4, MAMDC4, CD28, ITPRID1, TMEM71, TMEM272, CFAP97D1, LPO, C7, H2BC3, MNX1, AK3, SERINC4, TPPP, TMA7B,
CPA5, ADGRE3, CARD16, CCDC88A, FABP4, OR6C1, NME8, ZP2, PRR22, GJB3, EXOC1, TPH1, AQP7, DCAF8L2, SHISA7, TEX2, NAPSA, LBX2, AGAP2, ANGPTL2, TGM4, SH2D4B, PCDHA7, KLHL41, AGR2,
ATP5MJ, IL1RN, AKAP14, ODAD1, TBX20, ZNF667, PLA2G2A, TSSK4, LDHC, MC5R, SELL, HTR3E, CCDC27, WT1

Silenced gene: ZNF200
